Organism: Homo sapiens
Source: Enrichr library RNAseq Automatic GEO Signatures Human
Set type: genes differentially expressed between conditions of a GEO RNA-seq study

Up-regulated or higher (250):
CRIM1 TUBA4A IGFBP5 ARID5B ACTB CTIF INCENP EZR TTF2 KPNA2 THBS1 MYBL1 NDC1 AURKB CHAF1A SYNPO NCAPD3 CDCA5 ANKRD52 POLQ NOLC1 CDCA8 SHCBP1 FAT3 CCNE2
F3 PSRC1 H3C2 FSTL1 FKBP4 CDT1 ATAD2 SLC7A1 NEURL1B PRC1 HJURP CDCA3 ANLN PRRC2A TOM1L2 GOPC SPAG5 SDC2 CEP55 BLM KIF14 VCL RTKN2 SPC24 DNMT1
PLK1 ASPM BRIP1 AXL E2F1 NSD2 FANCI RAD54L ENC1 ACTG1 DDX11 PHF19 H2AC16 MYL9 LMO7 NRXN3 PLXND1 H2BC12L ASF1B SRSF7 H2AC13 LMNB1 CENPI SLITRK5 SMC1A
H2AC18 KIF2C PKMYT1 ARID1A IVNS1ABP ICMT NT5DC3 NCAPH WDR62 CPA4 POLA1 FAT1 TRAM2 CCDC80 TACC3 JAG1 H4C3 KIF4A NCAPD2 H2AC12 C6orf132 EFEMP1 ZWINT CORO1C FANCD2
MN1 TUBB4B EFNB2 MCM10 RACGAP1 CAD RNASEH2A DNAJC9 MYBL2 TROAP FANCA DIAPH3 CNN2 PRR11 ALPK2 H1-4 RRM2 KIFC1 DHFR CDC20 CDC25B WEE1 CENPF FSCN1 MCM5
MCM4 INHBB MCM7 RANGAP1 MKI67 SPDL1 H2BC5 H3C3 TPM4 SEPTIN8 CCNF ADGRG6 TINAGL1 H2BC21 SPIN4 RECQL4 H2AC17 RCCD1 H2BC4 E2F2 UBE2T CCN2 MTCL2 H1-5 BMP4
AGO2 GTSE1 H3C11 PDE1C KRT80 DDAH1 TGFB2 PDLIM5 H4C2 NF2 DCBLD1 BIRC5 CDCA2 IQGAP3 UBE2S KSR2 BGN ESPL1 SMC4 E2F8 ITGB4 SACK1D RFLNB TUBB KIF11
MAZ CSE1L TYMS UHRF1 CDK1 KIF20A CDK2 KNL1 IFFO2 ZNF367 IGFBP3 H2AC11 H3C8 CHORDC1 TTK POLE LMNB2 STIL EDN1 TENM2 H2BC11 DSCC1 ACTN1 H2BC10 TICRR
ARHGAP33 TUFT1 TOP2A ERCC2 MAP3K14 CHTF18 NPR3 TPX2 H4C14 TAGLN RRM1 DEPDC1 WWC1 CIT H2BC13 BUB1B SRSF1 POLR1G H3C10 NUSAP1 CALM3 H2BC18 SERPINE1 CLSPN H2BC12
FAM111B GDF6 H4C8 POLE3 SOCS2 AURKA FOXM1 H3C12 SERPINH1 CEP85 BRI3BP H2BC17 BTBD3 POLD1 RAD18 ARHGAP11A PPME1 KIF18B H2AX SGK1 KIF23 UBE2C SPTAN1 TK1 TONSL

Down-regulated or lower (250):
ABCA1, ABCG2, ACSL4, ADAM17, ADAMTS5, ADAMTS9, ADAR, ADM, AGPAT4, AHRR, AKR1B1, ALDH1A3, AMPD3, ANKRD10, AP000295.9, APOL6, ARHGAP22, ARHGEF28, ARL4C, ARMC9, ARRDC3, ASAH1, ASB7, B2M, BHLHE40,
BIRC3, BMAL1, BMF, BST2, C1QTNF1, C1R, C1S, C3, CAPG, CCL2, CD109, CD68, CDCP1, CDKN1C, CFB, CH507-42P11.8, CHRNA1, CLCN7, CREBRF, CSF1, CSF2, CTSS, CXCL1, CXCL10, CXCL2,
CXCL5, CXCL8, CYRIA, DCBLD2, DDIT3, DDIT4, DDX60, DDX60L, DHRS3, DHX32, DHX58, DNAJC10, DTX3L, DUSP3, EEA1, EEF1A1, EGLN1, EIF2AK2, EIF4EP2, EPB41, EPSTI1, EVC, FBXO32, FMNL2, FN1,
FNIP1, FRMD6, FTL, FUCA1, GBP3, GDF15, GNPDA1, GNPTAB, GPNMB, GPRC5B, GPX4, GRN, GUCY1A2, HAS3, HDAC9, HELZ2, HERC5, HERC6, HIVEP2, HLA-E, ICAM1, ICOSLG, IFI16, IFI27, IFI35,
IFI44, IFI44L, IFI6, IFIH1, IFIT1, IFIT2, IFIT3, IFIT5, IFITM1, IL1A, IL1B, IL1R1, IL4I1, IL6, INSIG1, IRAK2, IRF1, IRF7, IRF9, ISG15, KANK2, KDM3A, KLHL24, LAP3, LGALS8,
LINS1, LPXN, LYST, MAP4K5, MELTF, MME, MMP14, MVP, MX1, MX2, MYO1D, NAMPT, NBPF19, NCK2, NEU1, NFKBIA, NFKBIZ, NGFR, NID2, NRP2, OAS1, OAS2, OAS3, OASL, OLFML2B,
OPTN, OSBPL9, PAG1, PARP10, PARP12, PARP14, PARP9, PDLIM4, PDP1, PHLDA1, PLA2G4A, PLAT, PLAU, PLCG2, PLLP, PLSCR1, PNPT1, PSAP, PSD3, PTGS2, QKI, RAB27B, RAB31, RAB9A, RASSF4,
RHOQ, RICTOR, RIGI, RND3, RPL17, RRAGC, RTP4, SAMD9, SAMD9L, SAMHD1, SCARB2, SH3PXD2B, SHFL, SLC15A3, SLC23A2, SLC2A12, SLC44A1, SLC6A6, SLC7A2, SLFN5, SLITRK4, SMIM3, SNX9, SOD2, SP100,
SP110, SPIN1, SQOR, SQSTM1, STAT1, STEAP3, STX3, SUSD6, SYT14, TANC1, TFPI, TFPI2, TGFBI, TGIF1, TGM2, TIPARP, TLR2, TMCC3, TMEM132A, TMEM200A, TMEM86A, TNFAIP2, TNFAIP3, TNFSF10, TNIP1,
TRANK1, TRIM14, TRIM22, TRIM25, TRIM37, TRIM38, TTC39C, TXNIP, UAP1L1, UBA7, UBD, UBE2L6, UGCG, USP14, USP18, VAT1, WASHC2A, WASHC2C, WASHC4, WDR19, WTAP, ZC3H12A, ZC3H12C, ZNF292, ZNFX1

Gene set: Evolving Spindlin1 Molecule Microarrays GSE92547 1
Study: GSE92547
